Organism: Homo sapiens
Source: Harmonizome dataset Tahoe Therapeutics Tahoe 100M Perturbation Atlas
Set type: drug perturbation
Association: gene-drug perturbation associations by differential expression of gene following drug perturbation
Measurement: gene expression by RNA-seq

Increased expression (100):
KCNMA1, EEF2, SOD2, HSP90B1, RPL23, MT2A, MYH9, HSP90AB1, GBE1, IGFN1, VEGFA, RPS12, HDAC9, NDRG1, AKAP12, FTH1, EEF1A1, HIVEP2, NAV2, RPS6, INTS6, HLA-A, VIM, B2M, RPS8,
RND3, HSPA5, RPL3, RACK1, BNIP3, RPS3, P4HB, ZHX2, AFF3, HERC4, RBCK1, PLIN2, SFTPA2, RPL11, APLP2, PPP1R15A, PCBP2, ZMIZ1, ADM, ZFP36L1, VAC14, RPS4X, PGM3, FRMPD4, RPL26,
P4HA1, ENO2, GDF15, STC1, RPL37A, PKM, BACE2, RBMS3, FNIP1, SPTBN1, RPL7, SLC2A1, IARS1, RPL5, GOLGA4, RPS17, EEF1G, IGFBP3, RPL31, RPL37, OPTN, RPL9, GOLGB1, DDIT4, HILPDA,
LOC112694756, DDIT3, RPLP1, RPS2, FTL, HSPA9, SOX9, FAM219A, ZSWIM6, SRSF3, RPL21, RPS27, RBFOX1, BRD2, RPS19, SLC2A3, ERRFI1, PDIA6, NFE2L1, TNFAIP3, ITPR3, RPL35A, TPM3, ERO1A, PPP1R18

Decreased expression (100):
FRMD4A, GLIS3, DCBLD2, FN1, NAMPT, BICC1, EXT1, VCAN, HIF1A, ZMYND8, MARCKS, FNDC3B, IQCJ-SCHIP1, DST, VCL, ABCA1, SCD, EDIL3, COL6A3, ANXA2, THBS1, PGK1, RTN4, ITGB1, PHLDB2,
NHS, COL1A1, TENM2, IER3, SMAD3, RAI14, TFPI, SFRP1, ELL2, UGCG, STAT1, PDE10A, JMJD1C, SBF2, TENT5A, MAML2, SERPINE1, ATRX, CD44, TPM4, ACSL4, PTPRK, OGA, QKI, ZBTB20,
P4HA2, IMMP2L, RUNX2, EHBP1, CD2AP, ZFAND3, IL1RAPL1, ARPC2, TPM1, RBM39, BRWD3, USP9X, UBE2E2, COL1A2, PSD3, PAPPA, SMURF2, NF1, TXNRD1, DLG1, TANC2, FRMD5, NPEPPS, KLF7, PTPN12,
IFIT3, ZNF292, AFDN, IGF2R, THOC2, NAV1, RNF213, PHF21A, ATXN1, TNS3, THBS2, SPARC, LRRC7, ATP13A3, DPYD, TPT1, SLC38A1, TNNC1, RASAL2, TM9SF3, MYCBP2, DIAPH2, PTBP3, BBX, TGFBI

Gene list: Diammonium Glycyrrhizinate_SNU-423
Diammonium Glycyrrhizinate perturbation in SNU-423 cell line (Tahoe Therapeutics)
